Organism: Homo sapiens
Source: Enrichr library LINCS L1000 Chem Pert
Set type: genes differentially expressed after treatment with a drug or compound
Resource: https://clue.io/

Up-regulated or higher (76):
SMC1A, CTSS, PODNL1, WNT7A, GRN, MAIP1, PMM2, ZNF821, HSP90B1, AQP1, AMZ2, NR0B2, ZNF83, TAF4, HLTF, DVL1, CD81, IGHM, PTK2B, BCLAF1, BNC2, SYNGR3, EP300, DCUN1D4, HNF4G,
REEP4, AKR1B1, IKZF1, ERLIN1, CEP97, LOXL1, HLF, BSPRY, ANKRD12, IFT81, NREP, SPICE1, PHGDH, HFE, ATP5PF, RPA1, UTP14A, EML3, DICER1, TRPM3, TMEM258, PKLR, TGM2, ALDOB, ZNF586,
CENPC, CRYGB, CLN3, DNAI2, ARL6IP1, AMT, WSB2, MAPRE3, CDH3, CASKIN2, SH3BP5, ERGIC3, EDA2R, HEBP1, AAGAB, BMP7, CDHR1, LAP3, ADCY2, AASS, HOMER2, NPEPL1, MVB12B, RRP1B, BRCA2,
POLD4

Down-regulated or lower (57):
- ACRV1 (acrosomal vesicle protein 1)
- AHCYL2 (adenosylhomocysteinase like 2)
- ALDH9A1 (aldehyde dehydrogenase 9 family member A1)
- ALDOA (aldolase, fructose-bisphosphate A)
- APRT (adenine phosphoribosyltransferase)
- ARHGAP33 (Rho GTPase activating protein 33)
- ATF4 (activating transcription factor 4)
- ATF7IP (activating transcription factor 7 interacting protein)
- ATP5PO (ATP synthase peripheral stalk subunit OSCP)
- C2 (complement C2)
- CACNA1I (calcium voltage-gated channel subunit alpha1 I)
- CADM4 (cell adhesion molecule 4)
- CAPZB (capping actin protein of muscle Z-line subunit beta)
- CCDC40 (coiled-coil domain 40 molecular ruler complex subunit)
- CDC14A (cell division cycle 14A)
- CDC42BPA (CDC42 binding protein kinase alpha)
- CDH2 (cadherin 2)
- CLEC1B (C-type lectin domain family 1 member B)
- CLEC7A (C-type lectin domain containing 7A)
- CLN3 (CLN3 lysosomal/endosomal transmembrane protein, battenin)
- CPNE6 (copine 6)
- CTSE (cathepsin E)
- CTTN (cortactin)
- DLGAP1 (DLG associated protein 1)
- DNAJC22 (DnaJ heat shock protein family (Hsp40) member C22)
- DTNA (dystrobrevin alpha)
- EIF5A (eukaryotic translation initiation factor 5A)
- EPB41L1 (erythrocyte membrane protein band 4.1 like 1)
- EYA2 (EYA transcriptional coactivator and phosphatase 2)
- FUBP1 (far upstream element binding protein 1)
- H2BC8 (H2B clustered histone 8)
- H4C4 (H4 clustered histone 4)
- HAVCR1 (hepatitis A virus cellular receptor 1)
- HBB (hemoglobin subunit beta)
- HESX1 (HESX homeobox 1)
- HTR3A (5-hydroxytryptamine receptor 3A)
- IDH1 (isocitrate dehydrogenase (NADP(+)) 1)
- IDH3A (isocitrate dehydrogenase (NAD(+)) 3 catalytic subunit alpha)
- INPP1 (inositol polyphosphate-1-phosphatase)
- ISL1 (ISL LIM homeobox 1)
- NR1H2 (nuclear receptor subfamily 1 group H member 2)
- NR3C1 (nuclear receptor subfamily 3 group C member 1)
- NR3C2 (nuclear receptor subfamily 3 group C member 2)
- P2RY14 (purinergic receptor P2Y14)
- P2RY2 (purinergic receptor P2Y2)
- PCM1 (pericentriolar material 1)
- PLSCR1 (phospholipid scramblase 1)
- PPP2R5D (protein phosphatase 2 regulatory subunit B'delta)
- RAD9A (RAD9 checkpoint clamp component A)
- RBCK1 (RANBP2-type and C3HC4-type zinc finger containing 1)
- SGF29 (SAGA complex associated factor 29)
- ZNF783 (zinc finger protein 783)
- ZNF787 (zinc finger protein 787)
- ZNF79 (zinc finger protein 79)
- ZNHIT2 (zinc finger HIT-type containing 2)
- ZNHIT3 (zinc finger HIT-type containing 3)
- ZNHIT6 (zinc finger HIT-type containing 6)

Gene set: CPC008 HCC515 6H-ncgc00182382-01-10.0
